FOXP3 INDUCTION MOUSE GSE35543 CREEDSID GENE 3036 DOWN
Mus musculus (genes given as human orthologs), ChEA3 benchmark signatures

Content: genes that go down after a single transcription factor is knocked out, knocked down or overexpressed (GEO study)

Genes (287):
SUSD4, PLK4, KY, ALCAM, SLC35D3, ID2, FOXA1, HOXB3, NSG2, GOT1, EPCAM, LAPTM4B, MEX3B, CELF5, GCNT1, TMBIM1, ZFP36L1, ARHGAP18, SCIN, MATN2, HMGN5, JAK2, SMOX, PLS3, GRHL1,
FGD6, PENK, IFT43, NXNL2, MARVELD2, DENND4A, LMO7, UBTD2, NCKAP5, PLAGL1, PKD2, GPR65, CCR9, ODC1, NPAT, FBXO11, UPB1, DGKH, ITGAV, ITGB8, NPAS4, KDM2B, HHEX, TCEAL8, IKZF2,
NRBP2, TRPC1, ARL5A, GJB2, TMEM158, DUSP16, CDKN2B, CD81, GZMA, SYTL2, GRAMD1C, ARMCX1, ELOVL4, RBM11, RIPK4, ZCCHC18, BICD1, SAP30, NIBAN1, IL1R2, IL18RAP, ADH4, DHRS3, HMGN3, SH3GL3,
DNAJC12, ABCA5, SERP2, DUSP4, ACTG2, KCTD12, BAIAP3, LDHB, MYB, COQ8A, ATAD2B, RAPGEF5, ACOD1, TKTL1, MUC1, ID1, MYO1D, PALM2AKAP2, MS4A1, RHOD, GDPD3, PHC3, CACNA1S, SNX16, ITPRIPL2,
CHDH, MYH3, RASGEF1B, GAS2L3, CAPSL, XAF1, CNRIP1, NR4A2, NFIL3, SLC7A10, CSGALNACT1, NRN1, NUDT4, TOX, FAM110A, PSTPIP2, CXCL11, PLXND1, CCNE2, NUDT21, DTL, DGAT1, MPZL2, KDF1, MIR22HG,
SOCS5, RAPH1, MMD, PRG2, SWAP70, EVI5, KDM6B, CSRP2, ETS2, OCIAD2, KCNF1, HOXB4, FBXL3, PMAIP1, ADORA2A, SLC9B2, EEA1, TTC39C, BEX2, CERK, SNX18, TGIF1, GPR160, IL10, ZDHHC23,
DUSP14, SLC39A4, ESCO1, STX11, ST6GALNAC2, RIPPLY3, BAMBI, SEMA4C, TCEAL9, IKZF4, YPEL4, ZAN, DGAT2, EZH2, PON3, WHRN, NAP1L3, GGH, CDC50B, HACD3, CNTLN, GEM, ZBTB38, MREG, HEY1,
TRIM13, CD8B, PERP, PDP1, METRNL, SLC36A4, CD200R1, DDX43, ATP6V0E2, KIF13A, MAGOHB, LMNB1, MPZL1, ACYP2, TNFSF4, SLC22A2, PPP1R3B, MBD2, WLS, PCYT1A, CDK17, TENT5A, NR3C2, ZC2HC1A, ZC3H12C,
IER5L, RAB39B, PRICKLE1, IL33R, LONRF1, SLC15A3, NEURL3, CCN4, RGS16, NCOA7, ZFYVE28, ARL5B, SMIM3, ERCC6, ST6GALNAC1, MID1, FLNB, SKIL, NEK8, PDCD1, MAP2K3, KBTBD7, RORA, HAVCR2, ATP6V0D2,
RNF125, MAGEH1, MLF1, REL, TJP2, CD79B, CMTM7, SLC24A3, ARHGAP20, MYO1E, SH3RF1, ADAM17, FBXW10, BEX1, EVX1, SGIP1, GUCY1B1, SAMSN1, FAM43A, GPRASP2, ITM2A, PIANP, TANK, GFOD1, SELENOM,
TNFRSF4, FAIM, GUSB, XIST, ZFYVE16, KLRG1, SCAMP1, MIR155, ARHGEF5, ZBTB10, PRDM1, CELA1, NOL4L, CD83, HSPA2, PRICKLE2, DYNLT5, RIDA, DCUN1D4, NID2, TNFRSF9, CCR3, COBLL1, MELK, LGALSL,
PEX11A, DYNLT3, TLCD2, GNB4, AREG, TRPS1, RASGEF1A, CCR8, RNF128, CATSPERD, VPS54, GAD1
